Organism: Homo sapiens
Source: Enrichr library LINCS L1000 Chem Pert Consensus Sigs
Set type: genes differentially expressed after treatment with a drug or compound
Resource: https://maayanlab.cloud/sigcom-lincs/#/Download

Up-regulated or higher (245):
ACSL1, ACSL4, ACTA1, ACTC1, ADGRE5, AGTR1, AIM2, AKAP12, ALAS2, AMZ2, ANXA5, AOPEP, APOBEC3A, APOBEC3G, APPBP2, AQP9, ARHGDIB, ARID1A, ARPP19, ASCL1, ATP8B1, AZU1, BCAT1, BCL2A1, BFAR,
BGN, BPGM, C1GALT1, C5AR1, CALB1, CASP2, CCL4, CCL5, CCN3, CCR1, CD38, CD86, CDC42EP3, CDH2, CETN3, CHD9, CLEC7A, COBLL1, COPS7A, COXFA4L2, CP, CRK, CRYAB, CST7, CTBP2,
CTSS, CXCL10, CXCL6, CYBB, CYP1B1, CYP2E1, DCUN1D1, DHCR24, DHFR, DHRS3, DIXDC1, DMXL2, DNAJB4, DNAJC6, DVL3, E2F2, EDNRB, EFHD1, EIF2S3, EIF5A, ELANE, ENO2, ENPP4, EOGT, ERGIC2,
ERO1A, EYA1, F5, FARP1, FCGR2C, FCN1, FLI1, FMO3, FNDC3B, FOSB, FOSL2, FOXC1, FOXG1, FPGS, FTO, FXYD2, GALNT14, GCA, GGA3, GIMAP4, GLUL, GOLT1B, GPNMB, GPR183, GRB14,
GZMH, HACD3, HBB, HIP1, HSBP1, HSPA6, ID4, IDH2, IFI44, IFI44L, IFIT3, IGFBP2, IGFBP4, IGFBP5, IGLL1, IL15RA, IL2RB, INSM1, INTS13, IPO13, ITGB4, ITIH3, JPT2, KAZN, KCNK3,
KCTD3, KRT13, KRT15, KRT7, LHFPL6, LITAF, LSP1, LYZ, MAFB, MAGT1, MAP1B, MCAM, MED13, MMP12, MMP7, MNDA, MRPL58, MRPS7, MTF2, NCAM1, NCF2, NCK2, NFKB2, NFKBIB, NPY1R,
NREP, NRN1, NTRK2, NTS, NUP85, OGFOD3, OPHN1, PBX3, PDZK1, PFKFB3, PGAM1, PHLDA1, PIEZO2, PIK3R1, PIP, PKN1, PLCB1, PLEK, PLIN3, PLOD2, PRF1, PRKAR1A, PRKCA, PRR16, PRRG1,
PRTN3, PRUNE2, PSPH, PTRH2, QKI, QPCT, RAB14, RAB27A, RAG1, RAP2A, RCAN1, RECQL, RGS3, RHOBTB3, RIDA, RNF13, RNF167, RRAGD, SACS, SC5D, SCN3A, SDC2, SERINC5, SERPINA1, SIRT3,
SLC16A3, SLC2A5, SLC39A6, SLC7A1, SMC1A, SMCO4, SNX10, SORBS2, SPOCK1, SPRY2, STAR, STC2, STON1, TARBP1, TBL1XR1, TF, TGFB2, TIMM9, TIMP2, TINAGL1, TLR2, TLR4, TMEM123, TMEM14A, TNC,
TNFRSF11B, TNFRSF1B, TNFSF10, TNNI2, TOP2A, TPM4, TUBD1, UFM1, VAPB, VCAM1, VCAN, WBP2, WNT5A, XPO7, YEATS2, YWHAE, YWHAZ, ZBTB18, ZEB2, ZNF721

Down-regulated or lower (248):
EXOC1, CHP2, ADGRG2, FOXF1, CLCA1, CD59, MOAP1, PMM2, EHF, S100A10, EPYC, LCMT1, CDC20, CLPX, PRSS21, MLPH, LAMP5, C3, TRPM4, OLFML3, EXPH5, PRAME, CEP70, IMPA2, FABP4,
DDX24, FAM117A, TRIP6, PDGFC, HPGDS, WTAP, S100A7, PLXDC1, ECI2, MAOA, MGST3, SST, NPTX1, PTGER4, TPSAB1, SERPINF1, SELENBP1, PNMA1, UGT2B15, KRT20, RAPGEF2, FTH1, CA12, LXN, DDX3Y,
FMO5, TST, CD55, CELSR1, PIP5K1B, ISOC1, MMP11, MT1E, CLIC5, KLK10, RPS6KA2, TMEM158, C1S, ISLR, RELB, AHNAK2, SCGB2A1, HPGD, NUDT11, LDHB, ODC1, CD52, KIF5C, FCGRT, IER2,
SPRY4, GAL, TMT1A, HOPX, STXBP6, SCGB1D2, TMC5, GM2A, LGALS1, SPARCL1, SRPX, FMOD, COL10A1, TMEM131L, GCG, ABLIM1, UXT, SHC1, MAP7, MT1M, KLK5, CD44, PTTG1, UROD, CXCL14,
CAPG, XBP1, PTP4A1, STAT6, FCGBP, REC8, MDFIC, F2RL1, DUSP5, VTCN1, CCNG1, ASS1, PPP3CA, EIF3M, HMGCS1, BTG3, MALL, AHCYL2, CPE, CA4, SCUBE2, VWA5A, EMX2, SCG5, SF3B5,
VPS28, CD34, FRZB, NPC2, MEP1A, TPSB2, SFRP4, KLK8, ISCU, NR3C2, SLC39A8, PKP2, ID3, KIFAP3, PLEKHF2, NLRP2, HSD11B2, CHMP2A, SEMA3C, EBNA1BP2, EDN3, PI3, LTF, FABP5, UBR4,
CTSK, MTMR11, UBR7, STK17A, FOLR1, AKR1B1, ACSL5, ID1, BEST2, COX7B, SLC26A3, EFNB2, NDUFB1, PLD3, TSPYL5, SLC46A3, NID2, PRSS3, HTRA1, MAMLD1, SLC4A4, LSM5, BTBD3, TMEM131, CYP4B1,
FOXF2, CD36, GUCA2A, PPOX, SAMM50, PFKM, STAM, FIG4, INAVA, GNAS, CDH1, WDR70, ARHGAP44, EIF1AY, ALOX15B, YME1L1, KLHDC2, ZNF589, ZG16, BCL11B, SMARCD2, DLD, RAMP1, NOP53, CDKN2C,
EGFL6, DMBT1, LRIG1, IQGAP2, PDZD2, LAMB1, HRH1, PRSS8, UBQLN2, ADH1B, UGT2B17, FKBP1B, PRKAR2B, CILP, MFAP2, SLC20A1, ABCA12, DHRS11, HSD17B2, FLRT3, POSTN, BEX4, OLFML2A, SPINK2, GAS6,
CKB, FBXO21, DCN, DNAJA3, FAM162A, TSPAN3, ELOVL5, COL16A1, CNTN1, ABCA8, ADRA2A, SPINK4, GALC, LTA4H, KDM5D, PDGFRL, MS4A12, AQP8, UBE2C, AIFM1, BTG2, PLA2G2A, GATA6

Gene set: SKF-104078
